Gene list: CPC015 NPC 24H-paclitaxel-10.0
Species: Homo sapiens
Database: Enrichr library LINCS L1000 Chem Pert
Set type: genes differentially expressed after treatment with a drug or compound
Resource: https://clue.io/

Up-regulated or higher (36):
APBA1 ATP6V0A2 BAD BCL7C BIN3-IT1 C1orf35 C2CD2 CAST CCHCR1 COMMD8 DNAJB2 EI24 GABBR2 ICAM2 INF2 INTS9 IPPK ITPR1 KCNK15 KCNK5 KDR KLHL27 LILRB3 LYST NPRL3
NUDT9 OXCT1 PLA2G2E PRUNE1 PTPN21 PTPRJ RPN1 TAOK2 TJAP1 WASHC3 WSB1

Down-regulated or lower (34):
- ALMS1 (ALMS1 centrosome and basal body associated protein)
- ALX3 (ALX homeobox 3)
- APEH (acylaminoacyl-peptide hydrolase)
- ARHGAP25 (Rho GTPase activating protein 25)
- ATN1 (atrophin 1)
- ATXN7L1 (ataxin 7 like 1)
- BZW1 (basic leucine zipper and W2 domains 1)
- CADM1 (cell adhesion molecule 1)
- CALM1 (calmodulin 1)
- CAPN10 (calpain 10)
- CD3E (CD3 epsilon subunit of T-cell receptor complex)
- CDK16 (cyclin dependent kinase 16)
- CEP83 (centrosomal protein 83)
- CPNE6 (copine 6)
- CRTC3 (CREB regulated transcription coactivator 3)
- CRY2 (cryptochrome circadian regulator 2)
- DNPH1 (2'-deoxynucleoside 5'-phosphate N-hydrolase 1)
- DPT (dermatopontin)
- DPY19L2P2 (DPY19L2 pseudogene 2)
- EPS8 (EGFR pathway substrate 8, signaling adaptor)
- FAS (Fas cell surface death receptor)
- FOS (Fos proto-oncogene, AP-1 transcription factor subunit)
- IQGAP1 (IQ motif containing GTPase activating protein 1)
- ITGB3 (integrin subunit beta 3)
- KNOP1 (lysine rich nucleolar protein 1)
- NALF2 (NALCN channel auxiliary factor 2)
- NPBWR2 (neuropeptides B and W receptor 2)
- NR2F6 (nuclear receptor subfamily 2 group F member 6)
- PMP22 (peripheral myelin protein 22)
- PNLIPRP2 (pancreatic lipase related protein 2 (gene/pseudogene))
- RARB (retinoic acid receptor beta)
- ST3GAL6 (ST3 beta-galactoside alpha-2,3-sialyltransferase 6)
- ZNF862 (zinc finger protein 862)
- ZNF91 (zinc finger protein 91)
